# Brown Adipose Lean Obese GSE112740 1

Organism: Mus musculus
Source: Enrichr library RNAseq Automatic GEO Signatures Mouse
Set type: genes differentially expressed between conditions of a GEO RNA-seq study

Up-regulated or higher (250):
Fabp7 Treml4 Chkb Arl5c Trim10 Il2rb Samd3 Acap1 Septin1 Rnf182 Sirpb1a Nrp2 Gla Lpxn Glrx Tnip3 Tmem82 Shtn1 Ccnd1 Stat4 Ryr2 Abcg3 Klra13-ps Itk Gmpr
Klrb1c Atp6v0d2 Pla2g7 Cdk18 Ccrl2 Myo10 Sgk2 Bst2 Rasl11a Fam131c Abcg1 F11r Bcl2a1d Xlr4a Ctsz Klra1 Ggta1 Lgals3 Gm17067 Tgtp1 Grb14 Stap1 Trbc1 Lst1 Pagr1a
Mmp13 Gng11 Lgr6 Vgll4 Slc25a42 Slc15a2 Trbc2 Pitpnc1 Apold1 Tmem37 Prex2 Klk8 Cyfip2 Sla2 Shmt1 Dock8 Cox4i2 Atf3 Gm5150 Tmc8 Wdr91 Cadm1 Slc4a1 Itih4 Plxdc1
Milr1 Aste1 Npy Coro2a Tm4sf19 BC035044 Anxa4 Hilpda Klrc1 Dhrs9 Dusp2 Slamf9 Gvin-ps6 Lck Cerkl Mmp12 Sdc4 Cpn2 Rnf152 Eomes Skap1 Klra9 Gpnmb Tmem273 Rsad2
Slamf8 Cxadr Cd83 Sez6l2 Card11 Ppara Slc15a3 Zfp984 Cd300e Nav2 Cd72 Rhov Nfil3 Kcnn4 Klra8 Ddit3 Cxcl10 Marco Nectin2 Pgap2 Col27a1 Ncr1 Lonrf3 Nkg7 Pald1
Il18r1 Ckb Mcoln3 Ninl Spry4 Dnajb1 Slco4a1 Itpr1 Il1rn Skil Klre1 Fabp3 Lipa Dusp5 Dusp6 Hpcal4 Cd300lb AW011738 Tbkbp1 Rapgef5 Adrb1 Klra7 Arhgap25 Slc35f6 Gch1
Klri2 Scimp Ano1 Trib1 Slc4a4 Cx3cl1 Ccl5 Zswim5 Col11a2 Ebi3 Cxcl9 Sytl3 Cldn5 Gimap3 Tnf BC028528 Gm43595 Bmal1 GM28048 Cd69 Gngt2 Fcgr4 Tmem171 Pkn1 Hsph1
Hip1r Ptger1 Il7r Pcdh12 Kazald1 Cmpk2 Serpina3g Egr2 S1pr5 Gypa Parvg Gm15542 Il10 Ca2 Stra6l Gdf15 Osbpl8 Bcl2a1a Gm10401 P2ry10 Slc26a10 Ccl4 Sema4d Klra4 Klrd1
Adcy3 F7 Igf2bp2 Kng2 Slc25a34 Gbp3 Gzma Id2 Clec12a Prf1 Rgs4 Klrc2 Kctd1 Alpl Dppa3 Gdf3 Slamf7 Ccl2 E2f2 Xcl1 Klrk1 Gimap7 Mycn RP24-176A1.3 Sh2d2a
Ptpn7 Slc27a2 Rab20 Atp6v1b2 Fos Gm8113 Gk Slitrk6 Gpr171 Ubd Lat2 Vipas39 Cdk17 Gzmb Sh3bgrl2 Gm7666 Meox1 Rgs1 Zranb3 Arc Tgtp2 Itpr2 Icam2 Gm20056 Cd7

Down-regulated or lower (250):
2310002L09Rik, 3425401B19Rik, Abca6, Abra, Ace, Ackr2, Acsl6, Acta1, Actn2, Actn3, Actr3b, Acvr1, Adamtsl4, Adcy2, Adh7, Angptl2, Ank1, Ankrd2, Ankrd23, Ano5, Apobec2, Art1, Asb16, Atp2a1, Atp2b4,
Bmp3, Bnc2, Boc, Brdt, Cachd1, Cacna1s, Cacna2d1, Cacng6, Cadm3, Cap2, Card14, Casq1, Cav3, Cc2d2a, Cd163, Cers1, Cfh, Chrd, Chst12, Cirbp, Ckm, Ckmt2, Clcn1, Clip4, Clmp,
Clstn2, Cmya5, Cnksr1, Cobl, Coro2b, Cox6a2, Crhr2, Cryab, Cuedc1, Dbp, Des, Dtna, DUSP13, Eef1a2, Eef2k, Egfr, Eno3, Fitm1, Fkbp5, Foxred2, Fxyd6, Gabra3, Gas6, Gata6, Ggt5,
Gldc, Gm12896, Gm15280, Gm16332, Gm20708, Gsc, Gsdme, H1f10, Hhatl, Hjv, Hrc, Hs3st3b1, Hspb2, Hspb6, Hspb7, Igfbp3, Igfbp4, Igsf1, Il1r2, Il1rl2, Ip6k3, Jade2, Jsrp1, Kcna7, Kcnc4,
Kcnj12, Kcnj15, Kcnq4, Kif13a, Klhl31, Klhl34, Klhl40, Klhl41, Lamb2, Ldb3, Lhx8, Lmod2, Lrig3, Lrrc2, Lrrn1, Lvrn, Lyve1, Mapk12, Mlf1, Mmp3, Pfn2, Mst1r, Mt2, Musk, Mustn1,
Myadml2, Mybpc1, Mybpc2, Myf6, Myh1, Myh2, Myl1, Mylpf, Myo18b, Myom1, Myom2, Myot, Myoz1, Myoz2, Neb, Nova1, Npdc1, Nr1d2, Nr1h4, Nrap, Nt5e, Ntn1, Obscn, Opcml, Pard3b,
Pde11a, Pde4dip, Pdlim3, Per1, Phldb1, Plac9, Plpp3, Podxl2, Ppp1r12b, Prkab2, Prkca, Prkg2, Procr, Psat1, Ptpn3, Pygm, Qsox1, Rbm24, Rcan2, Rere, Rgma, Rilpl1, Ror1, RP24-560O24.2, Rtn4rl2,
Ryr1, Scn1b, Scn4a, Sdc2, Sema3b, Sema6c, Serinc2, Serpina3m, Setd7, Sgcg, Sh3rf2, Shisa2, Shisa4, Shox2, Slc16a14, Slc16a9, Slc35b4, Slc43a3, Slc67a1, Slit3, Sln, Smo, Smpx, Smtnl1, Smyd1,
St3gal1, St8sia5, Stk39, Styxl2, Synm, Synpo2l, Tacc2, Tbx15, Tcap, Tcea3, Tead1, Tgfbr3, Tlr5, Tmeff2, Tmem117, Tmem233, Tmem38a, Tmem43, Tmem52, Tmod2, Tmod4, Tnnc2, Tnni2, Tnnt3, Togaram2,
Tpm1, Tpm2, Trdn, Trim54, Trim55, Trim72, Tshz2, Ttc39c, Ttll7, Ugt1a6a, Unc93a2, Usp13, Vegfd, Vgll2, Xirp1, Xirp2, Xpnpep2, Ybx3, Yipf7, Zbtb16, Zbtb47, Zcchc14, Zfp385a, Zfp503, Zfp512b

Study: GSE112740
